Organism: Homo sapiens
Source: Harmonizome dataset LINCS L1000 CMAP Signatures of Differentially Expressed Genes for Small Molecules
Set type: small molecule perturbation
Association: gene-small molecule associations by differential expression of gene following small molecule perturbation
Measurement: gene expression by L1000 assay

Increased expression (10):
1060P11.3, AKAP8, C6orf62, COL10A1, EFEMP1, PEBP1, RARRES1, REG1A, SCD, SIK1

Decreased expression (19):
CDKN1A, DCLK1, GDF15, GEM, HES1, HOXA10, IER3, LUM, MET, NPY1R, PHLDA2, RFTN1, RGCC, SLC16A6, TES, TFPI, TFPI2, TIMP1, ZFP36

Set: BRD-K08799216_pelitinib_BT20_3_h_1.11_um
